Gene list: Sinomenine_SNU-1
Species: Homo sapiens
Database: Harmonizome dataset Tahoe Therapeutics Tahoe 100M Perturbation Atlas
Description: Sinomenine perturbation in SNU-1 cell line (Tahoe Therapeutics)
Set type: drug perturbation
Association: gene-drug perturbation associations by differential expression of gene following drug perturbation
Measurement: gene expression by RNA-seq

Increased expression (100):
- HSPA5 (heat shock protein family A (Hsp70) member 5)
- TMSB4X (thymosin beta 4 X-linked)
- ITGB1 (integrin subunit beta 1)
- MINDY2 (MINDY lysine 48 deubiquitinase 2)
- PDE4D (phosphodiesterase 4D)
- AHNAK (AHNAK nucleoprotein)
- ZNF292 (zinc finger protein 292)
- RTN4 (reticulon 4)
- ADAM10 (ADAM metallopeptidase domain 10)
- JMJD1C (jumonji domain containing 1C)
- SCD (stearoyl-CoA desaturase)
- ZFAND3 (zinc finger AN1-type containing 3)
- KDM3A (lysine demethylase 3A)
- ERO1A (endoplasmic reticulum oxidoreductase 1 alpha)
- MKLN1 (muskelin 1)
- STAT1 (signal transducer and activator of transcription 1)
- PKM (pyruvate kinase M1/2)
- KMT2E (lysine methyltransferase 2E (inactive))
- ZEB1 (zinc finger E-box binding homeobox 1)
- PPP2R2A (protein phosphatase 2 regulatory subunit Balpha)
- VMP1 (vacuole membrane protein 1)
- WAC (WW domain containing adaptor with coiled-coil)
- NCKAP1 (NCK associated protein 1)
- SSBP2 (single stranded DNA binding protein 2)
- QKI (QKI, KH domain containing RNA binding)
- NAMPT (nicotinamide phosphoribosyltransferase)
- RLF (RLF zinc finger)
- ANXA1 (annexin A1)
- B2M (beta-2-microglobulin)
- DSCAM (DS cell adhesion molecule)
- EEF1A1 (eukaryotic translation elongation factor 1 alpha 1)
- FBXO11 (F-box protein 11)
- ADAM9 (ADAM metallopeptidase domain 9)
- EIF1 (eukaryotic translation initiation factor 1)
- S100A6 (S100 calcium binding protein A6)
- CD55 (CD55 molecule (Cromer blood group))
- EML4 (EMAP like 4)
- CCNL1 (cyclin L1)
- PPP2R5E (protein phosphatase 2 regulatory subunit B'epsilon)
- PYGB (glycogen phosphorylase B)
- NCEH1 (neutral cholesterol ester hydrolase 1)
- STRN3 (striatin 3)
- YTHDC1 (YTH N6-methyladenosine RNA binding protein C1)
- NPM1 (nucleophosmin 1)
- ARL15 (ARF like GTPase 15)
- DOCK3 (dedicator of cytokinesis 3)
- HSPA8 (heat shock protein family A (Hsp70) member 8)
- DYRK1A (dual specificity tyrosine phosphorylation regulated kinase 1A)
- PLEKHA4 (pleckstrin homology domain containing A4)
- HDAC9 (histone deacetylase 9)
- UBR5 (ubiquitin protein ligase E3 component n-recognin 5)
- OSMR (oncostatin M receptor)
- RHOA (ras homolog family member A)
- ELF2 (E74 like ETS transcription factor 2)
- LOC112694756 (uncharaterized LOC112694756)
- APP (amyloid beta precursor protein)
- BMPR2 (bone morphogenetic protein receptor type 2)
- EXT1 (exostosin glycosyltransferase 1)
- PDGFC (platelet derived growth factor C)
- SLMAP (sarcolemma associated protein)
- MATR3 (matrin 3)
- USP3 (ubiquitin specific peptidase 3)
- RNF145 (ring finger protein 145)
- RHEB (Ras homolog, mTORC1 binding)
- PRPF38B (pre-mRNA processing factor 38B)
- OGA (O-GlcNAcase)
- EIF2AK2 (eukaryotic translation initiation factor 2 alpha kinase 2)
- ZFR (zinc finger RNA binding protein)
- ARID4B (AT-rich interaction domain 4B)
- ZMYND8 (zinc finger MYND-type containing 8)
- RSRC2 (arginine and serine rich coiled-coil 2)
- KDM5B (lysine demethylase 5B)
- EZR (ezrin)
- PDS5A (PDS5 cohesin associated factor A)
- SNX9 (sorting nexin 9)
- COG5 (component of oligomeric golgi complex 5)
- SPAG9 (sperm associated antigen 9)
- PNPT1 (polyribonucleotide nucleotidyltransferase 1)
- PLPP3 (phospholipid phosphatase 3)
- MAP3K2 (mitogen-activated protein kinase kinase kinase 2)
- KDM6A (lysine demethylase 6A)
- NBAS (NBAS subunit of NRZ tethering complex)
- EIF3E (eukaryotic translation initiation factor 3 subunit E)
- DPM1 (dolichyl-phosphate mannosyltransferase subunit 1, catalytic)
- RBM33 (RNA binding motif protein 33)
- UBC (ubiquitin C)
- XRCC5 (X-ray repair cross complementing 5)
- POU2F1 (POU class 2 homeobox 1)
- COPA (coat protein complex I subunit alpha)
- UBQLN1 (ubiquilin 1)
- TFG (trafficking from ER to golgi regulator)
- ACACA (acetyl-CoA carboxylase alpha)
- HNRNPU (heterogeneous nuclear ribonucleoprotein U)
- ABHD12 (abhydrolase domain containing 12, lysophospholipase)
- DHX15 (DEAH-box helicase 15)
- IFI6 (interferon alpha inducible protein 6)
- MEF2A (myocyte enhancer factor 2A)
- YAP1 (Yes1 associated transcriptional regulator)
- EIF4A2 (eukaryotic translation initiation factor 4A2)
- CAMSAP2 (calmodulin regulated spectrin associated protein family member 2)

Decreased expression (100):
RBMS3 CPED1 PDE4B GAPDH B3GALT1 IMMP2L SOX6 CACNB4 BMP10 LPP PRELID2 ENO2 NAV2 GBE1 NBEA RPS6 PTMA SLC1A3 RPS8 NPAS2 EVI5 RPL9 CAMKMT SMC4 DIAPH3
DLG1 FHIT INPP4B CENPF GSE1 MTHFD1L MYOF RBPJ NEBL PATJ AGAP1 SDK1 CAMK1D TPT1 SBF2 CENPE TTC28 RPS23 CD47 RFC3 PFN1 PTPRF SMC3 DENND1A RPL23
GLI3 LOC102724023 ANKRD17 SFPQ RAD18 HSPB1 PPM1L TJP1 RPS13 RPS21 UNC13A ZCCHC7 NAP1L1 GLI2 PHLDA1 MSI2 GALNT10 RPL37A RPL26 BNIP3L ONECUT2 RPL31 RPL32 ASPH MICAL2
HMGA1 PDE7B RPS12 SLC5A3 CITED2 RPL19 UBE2V1 CAMTA1 LRPPRC PRUNE2 FNIP1 DPYD CUX1 ENOX1 NUCKS1 MEIS2 TUBA1C TPX2 EBNA1BP2 LIMCH1 RPL11 TOP2A SH3TC2 PRDX2 RPL37
